Organism: Rattus norvegicus
Source: Enrichr library DrugMatrix
Set type: genes differentially expressed in rat or human cells and tissues after a compound
Resource: https://ntp.niehs.nih.gov/drugmatrix/

Up-regulated or higher (309):
Cdca8, Faap24, Psma6, Senp6, Nptxr, Capg, Exosc4, Cdkn2c, Mgat3, Hemgn, Dclre1a, Bpgm, S100a9, Arhgdib, Gripap1, Tmcc2, Katnbl1, Rpl10a, Ghdc, Sdhb, Med1, S100a4, Pmpca, Abtb1, Limd2,
Smim14, Tpt1, Rnf19a, HIST1H4B, Prph, Glul, Rab8b, Dnase1l3, Myo1g, Uckl1, Nme1, Jade1, Gusb, Stradb, Bzw1, Ltap1, Tacr1, Ermard, Dstn, Txn1, Ceacam1, Tagln2, Rps10, Hmga2, Stk10,
Txnip, Cope, Arrb2, Mrpl18, Xab2, Cog3, Fam174a, Orc6, Apoa1, Sdf2l1, Bri3, Emb, Gypc, Zfp469, Dhrs1, Eif3h, Mgst1, Alas2, Rps20, Incenp, Akr1a1, Notch2, Taldo1, Ddx27, Tyms,
Sec23b, Pecr, Ctss, Snrnp27, Axin1, Hsbp1, Arap1, Fbxo7, Lmnb1, Snx5, Ppp1cb, Atp5pb, Gtpbp2, Cep85, Fn3k, Vps25, Anapc2, Selenbp1, Ppp4r1, Lsm3, Extl2, Eif3g, Laptm4b, Pgk1, RGD1564906,
Mthfd2, Snrpel1, C1qa, Cept1, Sh2d3c, Rps19, Tyrobp, Pfdn5, Fem1b, Pon2, Zfp36l2, Tmed7, Tcp11l2, Hrg, Tmed10, Vps51, Inhbe, Tln2, Cd53, Mob2, Npc2, Xpo7, Smco4, H1f0, Tent2,
Pts, Dock8, Rai14, Spcs3, Dusp11, Usp3, Plac8, Gorasp1, Ndel1, Mag, Cse1l, Rbm3, LOC120101643, Myo9b, Mrps5, Urod, Clns1a, Cdk11bl1, Csrp1, Rgr, Arhgap11a, Dazap1, Mmp9, Scn4a, Hopx,
Pklr, Pnp, Shprh, Asxl1, Stmp1, Pabir1, Vsir, Lcp1, Rrm1, Anxa1, Lig4, Atp5po, Sdhd, Brox, Kcna2, Coxfa4l3, Nfe2, Sp110, Cfl1, Banf1, Mki67, Prf1, Ivns1abp, Kcnn4, Orm1,
Akap17a, Rps17, Macroh2a1, Zfand2b, Fam117a, Id2, LOC100910973, Tbce, Mmp2, Dmac1, Tmed9, Srgn, Cmpk1, Nlgn2, Churc1, Pdcd6ip, Gmfg, Ppp4r3a, Cbfb, Nufip1, Pip4k2a, Ccni, Lsm8, Spc24, Zfand6,
Rfc1, Dennd5a, Adrb2, Smox, Acyp1, Acsl4, Atp5mf, Tollip, Atad2, Adnp, Rnf139, Sesn1, Amfr, Pum1, Rps6, Tmed2, Rbm18, Numa1, Clec4a3, Rab29, Mat2b, Glod5, Baat, Popdc2, Atp6v0b,
Eef1e1, Fech, Selenow, Mpst, Adora3, Furin, Lcn2, Tmem14c, Gpbp1, Arhgap45, Ypel4, Rab24, Zfp868, Chst12, Atp6ap2, H2ax, Dhrs11, Asic3, Shisa5, Snx3, Scamp2, C1qb, Dnpep, Rilpl2, Alpk3,
Tprg1l, Rmi1, Rnaset2, Rock2, Icam2, Hp, Vrk3, Sert1, Ca2, Dapk1, Serpini2, Timm8a1, Srsf3, Cnot10, C1qc, Zcchc7, Plcl2, Fgf9, Svip, Ppp1r18, Uqcrh, Cmpk2, Ccna2, Fam76a, Pld2,
Rmnd5a, Capn15, Rpl29, Ap1s2, Ddx42, Pfdn1, Prdx2, Ube2f, RGD1561181, Rhoa, Eif2s2, Kmt5a, Itpa, Pglyrp1, Polr2g, Rapsn, Ogt, Fcnb, Thada, Gpcpd1, Id1, Cd36, Ldha, Med20, Flna,
Ostf1, Sptbn1, Myh9, Cdc25b, Trak2, Pitpnm1, Arhgap27, Prex1, Hmox1

Down-regulated or lower (291):
Acp5, Acta2, Actl6a, Alad, Alox15, Anapc11, Ankrd13a, Anp32a, Anp32e, Ap2m1, Arf4, Arhgef18, Arl5c, Arl8b, Atp5f1a, Atp5f1c, Atp5f1d, Atp5mc1, Atp5mc3, Azi2, Bag6, Baz1a, Baz1b, Bcas2, Blk,
Brd2, Brpf1, Bsg, Btf3, Btg2, C1h11orf98, Calm3, Cbll1, Ccdc47, Ccl6, Cd37, Cd47, Cd74, Cdc42, Cdc50a, Cdc5l, Cdh1, Cdk19, Ciao2a, Cib1, Cic, Clk3, Clk4, Cln6, Cnot8,
Cnppd1, Col1a1, Col6a3, Copb2, Cops4, Cotl1, Cox5a, Cox7a2l, Cox7b, Creg1, Creld2, Csde1, Cstb, Ctnnbl1, Ctsh, Cycs, Dctn5, Ddx1, Ddx39a, Ddx54, Ddx6, Dkc1, Dnajc3, Dnajc8, Dnajc9,
Dohh, Dpagt1, Dusp7, Dynll1, Eef1b2, Eef2, Eif2s1, Eif4a1, Eif5, Eif5b-ps1, Erp29, Etf1, Exosc7, Farsb, Fbl, Fbxw11, Fcmr, Fmnl3, Fth1, Fundc1, Gata1, Gda, Gga3, Gjd2, Grk2,
Gspt1, Gstp1, Hipk1, Hk1, Hmgb2, Hmgn1, Hprt1, Hspa13, Hspa5, Hspa8, Hspe1, Ibsp, Idi1, Igfbp5, Ik, Ikzf5, Il16, Jchain, Kel, Kgd4, Khk, Kifc1, Klc4, Lamtor2, Larp4b,
Ldhal1, Lgals3, Lgals3bp, Lig1, LOC120102456, Lypla2, Lzts2, Maf1, Mbd3, Med25, Mgat1, Mif, Minpp1, Mkrn1, Mmp14, Mob1a, Mpp1, Mrfap1, Mrpl32, Mrpl43, Mrpl53, Mrps25, Msrb1, Mvd, Mybl2,
Nap1l1, Ncbp1, Ndufa3, Ndufb10, Ndufb8, Nkg7, Npm1, Npy, Nsa2, Nsun2, Nudt21, Nup93, Nxt1, Oas1k, Ola1, Park7, Pcbp1, Pcolce, Pdia3, Pi4kb, Plpp6, Sag, Pnrc1, Pop7, Ppfibp1,
Ppp1r21, Ppp2ca, Prcc, Prelid1, Prg2, Prim1, Prkd3, Prpf38b, Prpf4b, Prpsap2, Prr14, Psma4, Psma5, Psmb3, Psmb9, Psmc4, Psmd13, Psmd6, Psme3, Psme4, Ptpn11, Ptpn6, Ptpro, Pxmp4, Rab11b,
Rack1, Ran, Rasa3, Rbbp6, Rbbp7, Rbm10, Rexo2, RGD1563521, Rhbdd3, Rhog, Rnpep, Rnps1, Rpl10, Rpl12, Rpl23, Rpl39, Rpl6, Rps11, Rps15, Rps3a, Rps8, Rpsa, Rraga, Rrp1, RT1-DMa,
Scarb1, Septin5, Serbp1, Sf3b2, Sft2d1, Sgf29, Sike1, Skap2, Slc4a1, Slc7a1, Slc7a9, Smad5, Smap2, Smc1a, Smim8, Snrpb, Snw1, Sod1, Spag9, Sparc, Spp1, Srd5a3, Srrm2, Srsf11, St3gal5,
Stmn1, Sub1, Sumo3, Syk, Tardbp, Tbca, Tcof1, Tcp1, Tent4b, Terf2ip, Tnc, Tor1aip1, Tp53, Tpm4, Trim28, Trir, Trrap, Tsc22d4, Ttc9c, Tuba1b, Tubb4b, Tubb5, Txndc15, Uba2, Ube2b,
Ucp2, Usf2, Vdac2, Wbp2, Wdr18, Wdr83os, Wipf1, Ybx1, Ybx3, Ypel3, Ythdf1, Ywhag, Ywhah, Zbtb7a, Zfp36l1, Zfp598

Gene set: Amikacin-82 mg/kg in Saline-Rat-Bone marrow-1d
